Organism: Homo sapiens
Source: DSigDB
Evidence: expression signature from Connectivity Map microarrays

Down in HL60 cells (2):
- FBXO11 (F-box protein 11)
- SNRPE (small nuclear ribonucleoprotein polypeptide E)

Compound: midodrine
